# BRD-K52157065

Organism: Homo sapiens
Source: Harmonizome dataset LINCS L1000 CMAP Chemical Perturbation Consensus Signatures
Set type: small molecule perturbation
Association: gene-small molecule associations by differential expression of gene following small molecule perturbation
Measurement: gene expression by L1000 assay

Increased expression (258):
RPL39L, BCL7B, PRCP, DRAP1, LGALS9, DEFA6, FIS1, CPEB1, NUP205, BEX4, IL3RA, DNPH1, CD63, PROM1, VIM, PLCD1, ARL2, PLTP, SFRP1, MORN1, CFAP70, FN3KRP, DHTKD1, POT1, NCKAP1L,
SELENOW, CHST11, CUL9, NME3, DCSTAMP, IGF2BP3, TCN2, FCGRT, SFI1, PMM1, FAM50A, ARHGEF2, KCNG1, PDK1, A4GALT, MPST, PCBD1, OGFOD3, PDE6B, GNL1, TBL2, CNPY3, UCK2, BIRC7, CD180,
RASGRF1, ITM2C, ARMCX2, CUL7, MYL6, SIRAL2, ATP2B4, RNF24, CSNK1E, SERPINB6, TMEM134, SPEG, MATN4, C11orf21, SLC16A8, PHB1, PLP2, MPC2, STEAP1B, NELFA, ADCY7, TSR3, DPH5, TAPT1, TPM2,
VPS35L, COPS6, MAN2A1, BCL2L10, DDT, HLA-DMA, SIGIRR, CCL13, TBX19, LMAN1L, CD28, RAMP1, MDK, PSEN2, NECAP2, AKR7A2, HLA-C, SLC22A5, MTMR1, SIX5, PEX16, PMF1, ACAP1, LUC7L, TCTN2,
ALX1, UBXN7, ZSCAN18, ECH1, ARL6IP4, MYOC, SAMD14, FXYD6, UFC1, ARF5, CCND3, LAX1, PFKP, NIPSNAP1, REPIN1, HLA-DRB1, GDF5, TRPV6, ARHGAP25, NIPSNAP2, ABCA7, DRC9, MELK, CHMP7, CETN2,
MEA1, EMID1, CLCA4, SPINT2, KCNG2, LRBA, GAL, PLCB2, EMP3, ECHDC3, ROM1, PNMA8A, SLC29A1, NUBP2, HDHD5, HLA-B, GRB7, DUSP10, APOE, RAPSN, MGST3, CDK20, PLEKHA1, S100A6, TWF2,
RAG1, TAPBPL, HAMP, CDK2AP1, SLN, MYL6B, PRLR, RBX1, FBN2, RAB3IL1, PRAME, RAB3GAP2, CXCR3, ESPN, RTL8A, TRMU, PIH1D1, RBM17, DCTN5, KNTC1, MFSD12, GTPBP2, ODAD2, PHYHIP, RAC2,
FAM32A, CA9, PSMB3, TAF10, ACADS, FBRS, DCAF6, CD40, RTL8C, ORAI3, HIVEP3, IL17RA, TUBA1A, ATP6V0E2, CD9, ABCG2, POLD2, MEFV, TMC6, TSC22D1, PBXIP1, DOK2, RYR1, METTL25B, YWHAH,
TAF15, TINF2, KRT33B, GALNT7, GLIPR1, LTBP4, ADRB3, GPR20, CHI3L2, DLG1, LPAR3, ITGAL, MPG, GUCA2B, ZNF783, DAAM2, YEATS2, NELFE, CLTA, SEPTIN9, PXMP2, HAUS5, ARHGAP21, TYR, USP24,
SSR4, MYLIP, TRPC4AP, CTSZ, TNC, OGFRL1, LSM4, BLTP1, CSF1, CYBC1, MSN, ADGRE5, HTR5A, ARMCX6, LPAR1, ITGB7, EGFL7, CD34, KCNN3, TMED3, NOTCH3, CYTL1, HLA-DPA1, HLA-F, TDRD12,
BARX1, DDOST, PRRG4, BEND5, PKLR, OPN3, SREBF2, SLC22A7

Decreased expression (225):
DNAJB12, REEP5, RPIA, NUAK1, SPR, SMC1A, UQCRB, MTIF2, S100A13, FTO, BIRC5, CREB3L1, WAC, OR6A2, RNF103, WWP1, DNMT3L, COX6C, MTDH, ABCC8, THBS1, R3HDM1, RTF1, POLR2K, PTPN21,
ADGRE1, SCN7A, KCMF1, SORL1, NDST3, GALR1, PTPN4, EIF3H, ADGRE3, RORA, SLC6A1, HAL, IMMT, OR11A1, AAK1, AZIN1, GPRASP3, TRIM26, NUP62, ATRNL1, KDM4A, SGCB, KRT23, ACSL6, LINC00574,
SHROOM2, NCDN, GAS2, SYNGR1, CLC, SPAG1, PABPC3, TIMCC, CCL20, MISP, CCDC88C, ADCYAP1, ITGA1, ATP10B, TBC1D17, SLC8A1, GRIK3, ADAMTS5, TIGAR, EFR3A, SH2B2, ACAT2, IVD, HGD, TERF1,
STARD7, PNPLA4, PEX5L, UNC45A, CBFB, FBXL18, SLC25A32, GPR137B, DIAPH2, GHR, POU4F1, PIN1P1, BTBD8, SPAST, STK10, STS, ACSL1, ARSL, PTPRG, SUPV3L1, INSL6, WBP4, ALDH7A1, NBN, KIAA0408,
MAP2, NR5A1, FOXA1, EMP2, EPAS1, AADAC, RAPGEF4, TAF2, ZNF419, PDZD8, CHRM3, KIF15, SMG7, IL20RA, DEFA4, KCNB1, COL5A2, CHRM2, FCGR3B, OXCT1, TNIP1, PREPL, GAPVD1, CES1, GGCX,
ELOC, C21orf91, DYNLT3, CLOCK, ARG1, CRISP1, SPATA6, EBNA1BP2, TGOLN2, SYBU, HP, C5AR1, ZC3H13, PRPF4, CNOT6, POF1B, HOXA10, ZNF706, ZFAND1, CA10, THSD7A, UTP3, CCN2, SAP30L, TRIM62,
MATN3, PWAR5, CRISPLD2, ITSN1, PHF20L1, PRKCE, DNMT3B, NR1I2, CNNM3, CSNK1A1, HBD, SLC66A2, CACNA1D, BTBD7, SLC24A2, FPR2, TRAPPC2, HTR2A, HSD17B1, JPH3, PPEF1, SCAI, RAB5A, ZNF134, MYBL1,
PUM2, ZC3H3, ZNF16, WWC2, ITPK1, PDLIM5, OR2J3, NPTN, MAML3, TMEM35A, DEFB126, ASGR1, VNN2, NEBL, IFNA21, OMD, IFT74, MPP3, CPSF6, GOLPH3, EPS8L3, SPICE1, GNG3, TBR1, RNF115,
TTC27, PRKAR2A, BCAT2, NACA4P, AFG2B, RNF186, MTTP, STXBP5L, C4BPB, GALNT10, NMNAT2, H3-4, ZNF460, LARP1, GNA14, MIA2, AVEN, NR4A2, FXN, ROBO1, OR10J1, SNX16, MBD2, FGFR4, CASP5
